CPC014 ASC 24H-BRD-K50140147-10.0
Homo sapiens, Enrichr library LINCS L1000 Chem Pert

Set type: genes differentially expressed after treatment with a drug or compound
Resource: https://clue.io/

Up-regulated or higher (38):
- ADCY3 (adenylate cyclase 3)
- EHD2 (EH domain containing 2)
- BIN3-IT1 (BIN3 intronic transcript 1)
- CCNF (cyclin F)
- PKP3 (plakophilin 3)
- NOL3 (nucleolar protein 3)
- WSB2 (WD repeat and SOCS box containing 2)
- CAPN1 (calpain 1)
- ICAM3 (intercellular adhesion molecule 3)
- EPS15 (epidermal growth factor receptor pathway substrate 15)
- CD40 (CD40 molecule)
- RASGRF1 (Ras protein specific guanine nucleotide releasing factor 1)
- TAF7L (TATA-box binding protein associated factor 7 like)
- SOX11 (SRY-box transcription factor 11)
- LLPH (LLP homolog, long-term synaptic facilitation factor)
- GCAT (glycine C-acetyltransferase)
- AGO2 (argonaute RISC catalytic component 2)
- TCF20 (transcription factor 20)
- ABCA1 (ATP binding cassette subfamily A member 1)
- IL17RC (interleukin 17 receptor C)
- HNRNPM (heterogeneous nuclear ribonucleoprotein M)
- LOC100505650
- NPHP4 (nephrocystin 4)
- IMPG1 (interphotoreceptor matrix proteoglycan 1)
- WNT7A (Wnt family member 7A)
- LYRM1 (LYR motif containing 1)
- NR0B2 (nuclear receptor subfamily 0 group B member 2)
- PLXNA1 (plexin A1)
- DBH (dopamine beta-hydroxylase)
- EDA2R (ectodysplasin A2 receptor)
- RGS5 (regulator of G protein signaling 5)
- LOXL1 (lysyl oxidase like 1)
- NQO2 (N-ribosyldihydronicotinamide:quinone dehydrogenase 2)
- NPR2 (natriuretic peptide receptor 2)
- NR0B1 (nuclear receptor subfamily 0 group B member 1)
- CYP2A7P1 (cytochrome P450 family 2 subfamily A member 7 pseudogene 1)
- ARL2BP (ARF like GTPase 2 binding protein)
- RRP1B (ribosomal RNA processing 1B)

Down-regulated or lower (62):
- ARHGAP28 (Rho GTPase activating protein 28)
- TANK (TRAF family member associated NFKB activator)
- CES3 (carboxylesterase 3)
- KIR2DS5 (killer cell immunoglobulin like receptor, two Ig domains and short cytoplasmic tail 5)
- HSD17B2 (hydroxysteroid 17-beta dehydrogenase 2)
- PTMA (prothymosin alpha)
- ARHGAP25 (Rho GTPase activating protein 25)
- TCERG1 (transcription elongation regulator 1)
- ESRRA (estrogen related receptor alpha)
- ZNF79 (zinc finger protein 79)
- ATP6V0E1 (ATPase H+ transporting V0 subunit e1)
- SNCA (synuclein alpha)
- BAD (BCL2 associated agonist of cell death)
- PDGFRA (platelet derived growth factor receptor alpha)
- TIMM17B (translocase of inner mitochondrial membrane 17B)
- CRB1 (crumbs cell polarity complex component 1)
- ZNHIT2 (zinc finger HIT-type containing 2)
- ADH5 (alcohol dehydrogenase 5 (class III), chi polypeptide)
- ZNF783 (zinc finger protein 783)
- ZNF787 (zinc finger protein 787)
- CCL18 (C-C motif chemokine ligand 18)
- ASRGL1 (asparaginase and isoaspartyl peptidase 1)
- GADD45B (growth arrest and DNA damage inducible beta)
- MYL9 (myosin light chain 9)
- RNMT (RNA guanine-7 methyltransferase)
- CD320 (CD320 molecule)
- APC2 (APC regulator of Wnt signaling pathway 2)
- CA12 (carbonic anhydrase 12)
- TUBB6 (tubulin beta 6 class V)
- ERAL1 (Era like 12S mitochondrial rRNA chaperone 1)
- STIMATE (STIM activating enhancer)
- RRP8 (ribosomal RNA processing 8)
- CDK17 (cyclin dependent kinase 17)
- BCLAF1 (BCL2 associated transcription factor 1)
- CALR (calreticulin)
- CPNE6 (copine 6)
- ZNF443 (zinc finger protein 443)
- CDC14B (cell division cycle 14B)
- ZNHIT6 (zinc finger HIT-type containing 6)
- EDRF1 (erythroid differentiation regulatory factor 1)
- GHR (growth hormone receptor)
- AMH (anti-Mullerian hormone)
- HEXIM1 (HEXIM P-TEFb complex subunit 1)
- SLC5A6 (solute carrier family 5 member 6)
- PIK3C2B (phosphatidylinositol-4-phosphate 3-kinase catalytic subunit type 2 beta)
- PPP1R7 (protein phosphatase 1 regulatory subunit 7)
- MAPK9 (mitogen-activated protein kinase 9)
- ELAVL4 (ELAV like RNA binding protein 4)
- C14orf93 (chromosome 14 open reading frame 93)
- GRN (granulin precursor)
- ZNHIT3 (zinc finger HIT-type containing 3)
- FDFT1 (farnesyl-diphosphate farnesyltransferase 1)
- GFI1B (growth factor independent 1B transcriptional repressor)
- GABRR2 (gamma-aminobutyric acid type A receptor subunit rho2)
- BID (BH3 interacting domain death agonist)
- TCP11L1 (t-complex 11 like 1)
- RBM15B (RNA binding motif protein 15B)
- SPP1 (secreted phosphoprotein 1)
- GRID2 (glutamate ionotropic receptor delta type subunit 2)
- PTN (pleiotrophin)
- LAGE3 (L antigen family member 3)
- DNTTIP2 (deoxynucleotidyltransferase terminal interacting protein 2)
